CRCGN016_MCF10A.TP53.M_24H:E16
Homo sapiens, Harmonizome dataset Carcinogenome Chemical Perturbation Carcinogenicity Signatures

vinyl acetate 104.0 um perturbation at 24 h in MCF10A.TP53.M (Carcinogenome)

Set type: small molecule perturbation
Association: gene-small molecule perturbation associations by differential expression of gene following small molecule perturbation
Measurement: gene expression by L1000 assay

Increased expression (16):
TBP, GPER1, GRB10, STAP2, DUSP11, ANO10, PRKX, IGHMBP2, TIAM1, NFATC3, MKNK1, HLA-DRA, KDM5D, MOSPD3, COIL, ANKRD11

Decreased expression (26):
- SLC35F2 (solute carrier family 35 member F2)
- BASP1 (brain abundant membrane attached signal protein 1)
- RPIA (ribose 5-phosphate isomerase A)
- HEATR1 (HEAT repeat containing 1)
- HAT1 (histone acetyltransferase 1)
- PRPF4 (pre-mRNA splicing tri-snRNP complex factor PRPF4)
- BID (BH3 interacting domain death agonist)
- MAPKAPK3 (MAPK activated protein kinase 3)
- MSN (moesin)
- CCNB1 (cyclin B1)
- VDAC1 (voltage dependent anion channel 1)
- KDM3A (lysine demethylase 3A)
- SGK1 (serum/glucocorticoid regulated kinase 1)
- RAI14 (retinoic acid induced 14)
- COTL1 (coactosin like F-actin binding protein 1)
- PPP2R3C (protein phosphatase 2 regulatory subunit B''gamma)
- NEFH (neurofilament heavy chain)
- STEAP3 (STEAP3 metalloreductase)
- POLE3 (DNA polymerase epsilon 3, accessory subunit)
- SMARCA1 (SNF2 related chromatin remodeling ATPase 1)
- STEAP1 (STEAP family member 1)
- CHD1 (chromodomain helicase DNA binding protein 1)
- ERBIN (erbb2 interacting protein)
- ALAD (aminolevulinate dehydratase)
- GALNT15 (polypeptide N-acetylgalactosaminyltransferase 15)
- RCN1 (reticulocalbin 1)
